PAK1 knockdown 96h A375
Homo sapiens, Enrichr library L1000 Kinase and GPCR Perturbations

Set type: genes differentially expressed after knockdown, knockout, mutation or overexpression of the named gene
Resource: https://clue.io/

Up-regulated or higher (300):
AAK1, AARS1, ACAD10, ACKR5, ACTG1, ADAM18, ADAM22, ADAMTSL4, AFDN, AGTR2, ALDOAP2, ANKS1B, APBB3, ATP2B3, ATP4B, ATP6V0D1, BAG5, BIN3-IT1, BSDC1, BTBD18, BTBD7, BTNL2, C19orf73, CACNA1B, CBFA2T2,
CBX8, CCDC144A, CCDC177, CCDC9, CCNH, CCR9, CEP104, CIITA, CLASP2, CLEC16A, COL19A1, COLQ, CRLF2, CROCCP3, CSRNP2, CTBP2, CYRIB, DAPP1, DCAF4, DDX23, DHDDS, DIDO1, DKFZP434C153, DLK2, DMC1,
DNAH2, DOC2A, DOP1A, DRD5, DTNB, EEF2, ENTREP2, EPM2A, EXOC7, FAM106A, FAM13C, FAM204A, FCF1, FLJ11292, FOXO4, FSHR, FUT5, FUT9, GABARAPL3, GABRR1, GCNT4, GFM1, GGA1, GGTLC2, GHRH,
GJB3, GNB3, GOLGA8H, GON4L, GPATCH2L, GPR85, GREB1, GRIK1, GRIN2A, GTPBP10, GUCY1A2, H2AC15, H2AP, HAND2, HAO1, HECW1, HNRNPM, HNRNPR, HRH4, ICOSLG, IFNA7, IGSF9B, IL1B, IMPG2, INE1,
IRAG2, ITIH4, KCND3, KCNJ13, KCNK15, KIAA0408, KIAA0509, KIAA1654, KIF17, KLHL28, KLHL35, KNTC1, KRT19P2, KRTAP4-7, L3MBTL1, LCOR, LDB3, LHCGR, LINC00474, LINC02249, LOC100093698, LOC100134713, LOC100272228, LOC100294145, LOC100507164,
LOC389906, LOC51145, LOC647070, LOC92249, LRIG2, LRRC36, MAGEB4, MARK4, MBTPS1, MC5R, MCFD2, MIR600HG, MKRN3, MMP27, MORC3, MPP2, MPPED1, MSH4, MT4, MTCL2, MTRF1L, MXI1, MYEF2, MYLK3, N4BP2L2-IT2,
NAG18, NALF2, NCAPD2, NCLN, NFKBIB, NFKBIE, NPDC1, NPVF, NR2E3, NSUN7, NTNG1, OR10H2, OR10J1, OR11A1, OR12D3, OR1D2, OR1E1, OR2B2, OR2C1, OR3A1, OR5I1, OR7A10, OR7A5, OR7C1, OR7E24,
OVOL1, PAX4, PCDH11Y, PCDHGB6, PCIF1, PDE12, PDE6B, PDYN, PEX14, PI4KB, PMFBP1, PMS2P4, PODNL1, POGZ, PPARD, PPBPP2, PPIAL4A, PPP1R3A, PQBP1, PRAMEF12, PREX2, PRKAA2, PSG1, PSMB10, RAB40A,
RAD21L1, RAI14, RANBP17, RAPGEF3, RARB, RARS2, RBM26, RGS12, RHPN1-AS1, RNASE1, RNASEH1, RNF17, RNF208, RNF40, ROBO1, ROR2, RPA4, RPL23A, RPL30, RPL5, RPL9, RPP14, RPS10, RPS4X, RPUSD2,
RRH, RUSC2, SCN11A, SEMA4A, SETD4, SIX5, SLC19A4P, SLC1A6, SLC25A30, SLC35A2, SLC5A1, SMIM7, SMR3B, SPATA31F2P, SPIN2A, SPTLC3, SRSF8, STAG3L1, STAU2, SUGP1, SYCE1L, SYDE1, TAS2R14, TAS2R9, TBX5,
TEX41, TGS1, THPO, THRB, TM2D1, TMEM212, TMEM40, TMEM74B, TMEM8B, TNNI3K, TPH1, TPT1, TRIM48, TRMT9B, TSEN2, TULP3, UCP3, URB1, USH2A, USP22, UTS2, VDAC1, VHL, VN1R1, VPS53,
WNT2B, WRNIP1, XCR1, ZBTB22, ZC3H7B, ZFP30, ZIC4, ZNF135, ZNF137P, ZNF280A, ZNF287, ZNF304, ZNF334, ZNF355P, ZNF440, ZNF471, ZNF493, ZNF500, ZNF589, ZNF623, ZNF749, ZNF81, ZNF814, ZNF816, ZNF839

Down-regulated or lower (300):
ABCB6, ADAMTSL2, ADGRB1, ADPRH, AGFG2, AKAP4, AKAP5, ANGPT4, ANTXR1, ARIH1, ASB4, ASIC3, ATXN7L1, AVP, BCAS3, BFSP2, BMP10, BMP8A, C22orf31, C8B, CABP2, CATSPERG, CAVIN2, CCDC134, CCDC70,
CDC27, CDH22, CDK13, CDK2, CDKL2, CDKL5, CDKN2A-AS1, CDKN2B, CEACAM3, CEP76, CES1P1, CGREF1, CHRNA10, CHRNA4, CMA1, CMKLR1, CNGB3, CNOT1, COG4, COL4A1, COPB2, COPS8, CPLX2, CRY2, CRYBA1,
CRYGC, CT55, CYCS, CYP2A7P1, DARS2, DBH, DBR1, DGKQ, DHX15, DHX58, DKKL1, DNAAF8, DRD3, DRD4, DRG1, EDDM3A, EMSY, ENOPH1, EPB41L2, ERMAP, EXTL1, FAM114A2, FAM168A, FAM66D, FBXO24,
FGF8, FZD8, FZR1, GCGR, GDAP2, GDNF, GFRA2, GGCX, GJB1, GLRA1, GPR135, GPR68, GRIK3, GTF2H1, GUCY2D, H3-4, HABP4, HAUS7, HIPK3, HMGCS1, HNF1B, HNRNPUL2, HOXA10, HOXA6, HSPA12A,
HTR6, IARS2, IFNB1, IGHD, IGHG1, ING1, INKA2, INSL6, IRGC, JAK3, KBTBD4, KCNA2, KCNC3, KCNH4, KCNJ10, KCNK7, KCNQ1, KDM5B, KIF3C, KIFC3, KIR3DX1, KMT5A, LENEP, LFNG, LGALS1,
LHX5, LILRA5, LILRP2, LIMK1, LMO1, LMTK2, LOC100129648, LOC100131532, LOC644450, LOC79999, LONRF3, LRIT1, LSM1, LYRM9, MAN1A2, MATN4, MCM10, MELTF, MGAT5, MKRN2, MLL4, MMP17, MOCS3, MOS, MPP3,
MRPL17, MT2A, MTMR4, MTMR8, N4BP2L1, NBR1, NCOR2, NDUFA9, NDUFAF5, NECTIN1, NKX2-5, NME8, NR1I2, NRG2, NRP2, NSL1, NTRK3, OPRL1, OR10C1, OR1F2P, ORMDL2, OTOF, OXT, P4HA2, PAPOLG,
PATZ1, PAX8, PCDHA5, PCDHB11, PCDHB3, PEX19, PFKFB1, PHF24, PHLDA1, PIDD1, PIGO, PIN1, PIWIL2, PKN2, PLA2G2E, PLEKHH3, PLEKHM2, PLOD3, PML, POLR2L, POMT2, POU3F3, PPP1R2, PPP1R2C, PPY2P,
PRDM16, PRDM8, PRKCA, PRM1, PRORP, PRPS1L1, PSMA6, PSMC4, PSPN, PTPRS, PTRH2, QSOX1, RAI1, RASSF8, RBBP9, RBM34, RBMXL2, RCC1L, RERE, RHO, RPL36AL, RPS15A, RSAD1, RUFY3, RUNX2,
RXFP3, S100A5, SAGE1, SBF1, SCAMP2, SCAND2P, SCARB1, SCIN, SEC14L4, SHH, SHTN1, SIGLEC8, SLC16A8, SLC25A42, SLC26A1, SLC2A8, SLC35C1, SLC35F6, SLC5A2, SLC6A2, SOX14, SQSTM1, SRRT, SSBP1, SSTR1,
SSX3, ST3GAL4, ST8SIA2, STARD8, STOML1, TAF6L, TAOK2, TASP1, TBC1D22B, TBX10, TCP10L3, TCP11L1, TFDP3, THADA, TMCO1, TMEM127, TMEM50A, TMEM94, TMEM97, TMOD3, TMSB10, TNP1, TRGV5, TRPV5, TSNAX,
TSSK1B, TWF2, TYW1, UBOX5, UQCRQ, USP47, USP8, VCX2, VPS33A, VWA7, WDCP, WDHD1, WDR37, WNT1, WSCD2, YBX2, ZBP1, ZBTB7C, ZC2HC1C, ZFX, ZNF143, ZNF212, ZNF335, ZNHIT2, ZNRF4
